Organism: Rattus norvegicus
Source: Enrichr library DrugMatrix
Set type: genes differentially expressed in rat or human cells and tissues after a compound
Resource: https://ntp.niehs.nih.gov/drugmatrix/

Up-regulated or higher (303):
Chac1, Cc2d1b, Uap1l1, Nr0b2, Rnh1, Btg3, Bzw1, Rps3a, Tmem147, Ubl4a, Secisbp2l, Eif2s2, Smad5, RGD1563521, Arfrp1, Rpl29, Ubqln1, Gpat4, Armcx3, Mgmt, Vps11, Acsl4, Slc7a1, Trappc2l, Enc1,
Rbm8a, RGD1565157, Ndrg1, Stk10, Pfdn2, Tnfrsf12a, Cert1, Serp1, Ccdc86, Nme6, RGD1561181, Slc25a33, Atg101, Fads3, Dgat2, Lars1, Hspa5, Rack1, Clta, Rps15, Rab5a, Eif3g, Creld2, Eif3a, Usp18,
Gpnmb, Stbd1, Cebpd, Hif1a, Pelo, Cib1, Dnajb9, Mrto4, Klf6, Dot1l, Ntmt1, Pmvk, Fads1, Adprs, Cox6a2, Rps19, Rpl10a, Iars1, Plpp5, Gem, Esam, Pnpla2, Ppa1, Timcc, Acy1,
Pdcd2, C13h1orf115, Rpl12, Nxt1, Cycs, Etf1, Anpep, Pole4, Gfer, Ammecr1l, Osbp, Nsa2, Grn, Pttg1ip, Casp7, Spns1, Cops4, Pnrc2, Ube2f, Cnn3, Chtopl1, Psme3, Ube2z, Dennd5a, Hexa,
Fkbp11, Hbs1l, Npc2, Rpl32, Fam98a, Smim14, Stmn1, Rps10, Zfp598, Snx2, Zfp219, LOC100912041, Ccng1, Rps20, Glmp, Nme2, Wdfy1, Fat1, Dclre1a, Zfp36l2, Bri3, Snx5, Ifit3, Ppm1a, Arl2bp,
Ctsl, Dnase2b, Pdrg1, Casp4, Comtd1, Acd, Zeb1, Jpt2, Wars1, Slc3a2, Lcn2, Ccl2, Tcp11l2, Anxa5, Ppif, Commd8, Srm, Gabarap, Yae1, Orm1, Ap1ar, Kpna3, Msmo1, Vegfb, Mad2l2,
Mvd, Abhd2, Rsad2, Ybx1, Fbl, Eef2, P2ry2, Rpl10, Rheb, Lgals3, Klf4, Atp6v1a, Odc1, Tecpr1, Rnasek, Fosl1, Carhsp1, Ipo4, Ninj1, Sod2, Sars1, Phb2, Rab11fip5, Gadd45a, Cd63,
Lamtor3, Fnbp4, Rps6, Ap2m1, Ube2b, Pitpnb, Fbxw11, Ciao2b, Slc31a2, Atp6v0b, Cdkn1a, Tatdn2, Rpl6, Pip4p1, Manf, Nop53, Akr1b15, Npm1, Oasl, Asns, Ldha, Scamp4, Atf3, Fdx2, Ube2j1,
Tpm4, Rpl23, Sft2d2, Oser1, Mat2b, Gstp1, Cnppd1, Nupr1, Ddx54, G0s2, Hprt1, Rhog, Guk1, Pitrm1, Grk2, Ppp1r15a, Psat1, Commd6, Dsp, Rab5if, Rps17, Tollip, Txndc12, Gar1, Jtb,
Ypel3, Wdr12, Ybx3, Vdac2, Maml3, Hsd3b7, C1qbp, Tap1, Psma5, Ip6k1, Mrpl9, Mapk6, Fkbp1a, Ahcy, Eif2s1, Atp6ap2, Sdf2l1, Dnajc3, Cstb, Plekhb2, Cmss1, Golga4, Tmbim6, Lamtor1, Atp6v1f,
Cox5a, Timm8a1, Psmd6, Vps29, Rpl39, Cad, Tbca, Litaf, Slc17a5, Gnai3, Hspb8, Pmm2, Chchd4, Pdgfa, Psph, Tceal9, Bax, Timm10, Atp6v1c1, Bckdhb, Psma4, Isg20l1, Arfgap3, Map2k1, Ndel1,
Gtpbp2, Degs1, Gars1, Armc10, Ubxn6, Lmbrd1, Adh1c, Cd44, Canx, Stx5, Use1, Dynll2, Arl8a, Arl8b, Ifrd1, Yipf5, Eif4ebp1, Mthfd2, Txnl4b, Tprg1l, Ctsf, Yars1, Sdcbp, Dohh, Cxcl10,
Grhpr, Aatf, Wbp2

Down-regulated or lower (297):
Mtarc2, S100a16, Bkgd, Cyp2c22, Sptbn1, Yipf1, Selenbp1, Wfdc2, Psme1, Cyp3a18, Sdhb, Azgp1, Arl6ip5, Gda, Mpc1, Pigr, Ugdh, Sod1, Prdx1, Asgr1, Dlc1, Atp5f1a, Itih4, Cideb, Shfl,
Tmem176a, Slc22a18, Cav1, Vps25, Bnip3l, Cidea, Auh, Apoa1, Immt, Mpnd, Mrps33, Ca3, Ubl3, Psme2, Cuta, Pgk1, Ang, Anp32a, Tst, Esd, Tes, Dio3, RGD1564906, Hnrnpk, Dars1,
Tm4sf4, Ptgr1, Fetub, Slc39a4, Tubb4b, Cd1d1, Dpp4, Itm2c, Cbr4, Tmem205, Fabp7, Mxd4, Ddi2, Iftap, Rtl8a, Ppfibp1, Urod, Hmgn1, Tmem14c, Ilk, Calm3, Uqcrc2, Wdr1, Dram2, Park7,
Ldhal1, Cyp1a2, Apoe, Usp5, Psma1, Cd302, Egln3, Rab17, LOC685548, Cyp2f4, Rida, Prdx2, Bcap31, Vdac3, Lurap1l, Tubb5, Apoa2, Atp5mc3, C4bpa, Nme3, Dus1l, Cldn3, Atp5pb, C1qb, Pnp,
Alb, Fbxw5, Cfi, Nipsnap3a, Pgrmc1, Ppp1r3c, Alg5, Srsf11, Gsta2, C2, Tspan3, Cdh17, Rbbp7, Mterf4, LOC120101643, Cpb2, Rbis, Hp, Serpina3c, Hsbp1, Acaa2, Stap2, Bsg, Atp5f1c, Rnase4,
Mrps5, Ugt2b15, Copz1, Psmb10, Ephx1, Ndufa3, Comt, Reln, Urah, Tram1, Agrn, Sqor, Vegfa, Tyrobp, Mal2, Gc, Cyb5a, Lcat, Rnf128, Egln1, Flna, Cyp2c6, Slc4a4, HSD3B, Stmp1,
Abcb11, Gnb1, Chmp5, Slc16a3, Apoc1, Bola1, Fth1, C9, Uqcrh, C1qa, Trappc1, Plpp2, Cxcl9, Apcs, Swi5, Nrep, Cops9, Csrp1, Dnpep, Glul, Gstm1, Selenow, Pdlim1, Serpina3n, Ppdpf,
Akr7a3, Cd74, Gclc, Cp, Hmgn3, Tcp1, Mrpl18, Creg1, Usp14, Lyplal1, Selenop, Atp5mf, Aldh3a2, Lias, Vtn, Slc22a1, Gstt3, Cyp26b1, Pon1, F5, C1qc, Serpinb9, Cdh1, Hsd17b6, Cnp,
Txn1, UGT1A6, Hnrnpm, Wsb2, Stard10, Vps9d1, C3, Vmp1, Tagln, Ndufb11, Tmem223, Plbd2, Mif, Myadm, Sult1a1, Adi1, Map2k5, Pkp2, Pdlim5, Ttn, Ola1, Lsr, Tceal8, Lage3, Isca2,
Tsen34, Cyp3a23-3a1, Hrg, Cr1l, Acta1, Ebpl, RT1-Da, LOC100910973, Btbd2, Itih3, Mgat1, Hspa8, Ehd1, Adtrp, Mrfap1, LOC100125365, Mrps23, Msrb1, Proc, Slc40a1, Hcfc1r1, Lman1, Selenof, Avpr1a, Fam162a,
Glyatl2, Dynll1, Serpina10, Gusb, Churc1, Depp1, Decr1, Hadh, Serpina3m, Nedd4, Tsku, Mrpl28, Gldc, Ugp2, Rnls, F10, Pah, C4bpb, Nipsnap1, Gtf2h5, Itpa, Micos10, Cavin3, Srd5a1, Acadvl,
Dhrs1, Calm2, Ctnnal1, Ostf1, Rarres2, Mrpl16, Pabir1, Mfge8, Tgm2, Gbe1, Ndufaf8, Ube2g2, St3gal6, Mtmr11, Rps11, Cxxc5, Sh3bgr, Spp2, Rbp1, Pkdcc, Tagln2, Mgst1

Set: Carvedilol-50 uM in DMSO-Rat-Primary rat hepatocytes-0.67d
